Organism: Homo sapiens
Source: Enrichr library LINCS L1000 Chem Pert
Set type: genes differentially expressed after treatment with a drug or compound
Resource: https://clue.io/

Up-regulated or higher (18):
- ARHGEF18 (Rho/Rac guanine nucleotide exchange factor 18)
- BTD (biotinidase)
- CILP (cartilage intermediate layer protein)
- COPS7B (COP9 signalosome subunit 7B)
- COPS8 (COP9 signalosome subunit 8)
- DKK3 (dickkopf Wnt signaling pathway inhibitor 3)
- EPB41L1 (erythrocyte membrane protein band 4.1 like 1)
- GABPB1 (GA binding protein transcription factor subunit beta 1)
- HSPG2 (heparan sulfate proteoglycan 2)
- HUNK (hormonally up-regulated Neu-associated kinase)
- ID3 (inhibitor of DNA binding 3)
- IGFALS (insulin like growth factor binding protein acid labile subunit)
- KCNK5 (potassium two pore domain channel subfamily K member 5)
- KLK13 (kallikrein related peptidase 13)
- LAMA2 (laminin subunit alpha 2)
- NOS2 (nitric oxide synthase 2)
- NOX4 (NADPH oxidase 4)
- NPAS2 (neuronal PAS domain protein 2)

Down-regulated or lower (11):
- ADGRB3 (adhesion G protein-coupled receptor B3)
- AQP1 (aquaporin 1 (Colton blood group))
- CCNL2 (cyclin L2)
- CDH2 (cadherin 2)
- CRYGC (crystallin gamma C)
- CYP39A1 (cytochrome P450 family 39 subfamily A member 1)
- GAR1 (GAR1 ribonucleoprotein)
- HADHB (hydroxyacyl-CoA dehydrogenase trifunctional multienzyme complex subunit beta)
- HEMK1 (HemK methyltransferase 1, mitochondrial release factors N(5)-glutamine)
- PLS1 (plastin 1)
- SLC35F6 (solute carrier family 35 member F6)

Gene list: CPC007 VCAP 6H-ncgc00183247-01-10.0
